Organism: Homo sapiens
Source: Harmonizome dataset Carcinogenome Chemical Perturbation Carcinogenicity Signatures
Set type: small molecule perturbation
Association: gene-small molecule perturbation associations by differential expression of gene following small molecule perturbation
Measurement: gene expression by L1000 assay

Increased expression (27):
- LCN2 (lipocalin 2)
- RPP38 (ribonuclease P/MRP subunit p38)
- ST3GAL5 (ST3 beta-galactoside alpha-2,3-sialyltransferase 5)
- EVL (Enah/Vasp-like)
- CSK (C-terminal Src kinase)
- UBQLN2 (ubiquilin 2)
- CXCL2 (C-X-C motif chemokine ligand 2)
- ADGRE5 (adhesion G protein-coupled receptor E5)
- STAP2 (signal transducing adaptor family member 2)
- MEST (mesoderm specific transcript)
- SQOR (sulfide quinone oxidoreductase)
- P4HTM (prolyl 4-hydroxylase, transmembrane)
- SYNE2 (spectrin repeat containing nuclear envelope protein 2)
- CLPX (caseinolytic mitochondrial matrix peptidase chaperone subunit X)
- CIAO3 (cytosolic iron-sulfur assembly component 3)
- MMP2 (matrix metallopeptidase 2)
- NUDT9 (nudix hydrolase 9)
- DIPK1A (divergent protein kinase domain 1A)
- HLA-DMA (major histocompatibility complex, class II, DM alpha)
- IKZF1 (IKAROS family zinc finger 1)
- PLS1 (plastin 1)
- PHKG2 (phosphorylase kinase catalytic subunit gamma 2)
- GARRE1 (granule associated Rac and RHOG effector 1)
- BPHL (biphenyl hydrolase like)
- ETS1 (ETS proto-oncogene 1, transcription factor)
- FZD7 (frizzled class receptor 7)
- TGFBR2 (transforming growth factor beta receptor 2)

Decreased expression (22):
HSD17B11, IARS2, TLR4, MAPK13, NT5DC2, TLCD3A, CNDP2, DNM1L, PLK1, KDM3A, PCNA, DNAJA3, PLEKHJ1, DHRS7, CDC20, CASP3, CHMP4B, WASHC4, ENOPH1, EDEM1, STX4, CHIC2

Set: CRCGN010_HEPG2_24H:J15
DMSO perturbation at 24 h in HEPG2 (Carcinogenome)
